Organism: Homo sapiens
Source: Enrichr library RNAseq Automatic GEO Signatures Human
Set type: genes differentially expressed between conditions of a GEO RNA-seq study

Up-regulated or higher (250):
AAR2, ACO2, ADGRE5, ADISSP, ADRB2, AGPAT2, AKR7A2, AL161905.1, AL589743.1, ALPP, ANKRD1, ANKRD13B, AP1M1, AP2A1, APH1A, APOO, ARHGEF18, ARL2, ATAD3B, ATP5MC1, ATP5MC2, ATP6AP1, ATP6V1F, AUP1, AURKB,
AXL, BAD, BCKDK, BCL2L2-PABPN1, BZW1P2, C19orf25, C19orf48P, C1orf159, CAPN15, CARM1, CAVIN2, CCNQ, CDC20, CDCA3, CDT1, CH17-431G21.1, CIAO2B, CISD3, CKB, CLN6, CLPP, CLUH, COMMD5, COMMD9, COX5A,
COX8A, COXFA4, CRY1, CRY2, CTD-3138B18.4, CTDNEP1, DBNDD2, DCTPP1, DDX39A, DDX56, DEAF1, DHCR7, DHRS7B, DHX30, DHX34, DISP2, DKK1, DMBT1, DNAJB1, DOT1L, DPH2, DRG2, DUSP14, DVL2, EIF5AL1,
EIF6, ELOVL1, EMD, ENG, FADS3, FANCG, FBXL6, FHL2, FLAD1, FLNC, FTL, GAMT, GCAT, GEMIN4, GLA, GNB2, GOT2, GPAA1, GPI, GPS1, GTF2H4, GTF3A, H2AX, H2AZ1, H3P6,
HAGHL, HASPIN, HIGD2A, HSD17B10, HSF1, JPT1, KAT5, KCNAB2, KLHL21, KRT80, LGALS1, LLNLF-173C4.2, LRFN4, LRRC20, LSM7, LYPLA2, MANEAL, MBD3, ME3, MEX3D, MGLL, MLLT1, MRPL10, MRPL28, MRPL4,
MVB12A, MYBL2, MYEOV, NAXE, NCAPD2, NDUFA3, NDUFAF3, NME2, NOP10, NT5C3B, NTMT1, NUP210, OVCA2, PCBP4, PDF, PEMT, PER2, PGAM5, PIMREG, PKD1P1, PKMYT1, PLPP2, POLD2, POLDIP3, POLR2E,
POLR3H, PPIL1, PSMB5, PSMC4, PTOV1, PUSL1, PYCR1, RAB43, RAD54L, RAMP1, RAPGEF1, RASSF1, RECQL4, RHOF, RHOG, RNF126, RP11-1198D22.1, RP11-34P13.15, RP1L1, RPL18A, RPL27, RPL35, RPL39, RPL8, RPP25,
RPS27, RPS5, RPS7, SAPCD2, SARS2, SCAP, SCARB1, SEC61A1, SEC61B, SEMA7A, SF3B5, SGSH, SHMT1, SIVA1, SLC10A3, SLC17A9, SLC1A5, SLC25A1, SLC25A10, SLC25A19, SLC25A22, SLC29A1, SLC29A2, SLC35A4, SLC39A3,
SLC41A3, SMG5, SNU13, SREBF2, ST6GALNAC5, STRA13, SYNGR2, TEAD4, TECR, TEDC2, TGM2, THOC6, TMED3, TMEM106C, TMEM120A, TMEM147, TMEM161A, TMEM175, TMEM201, TMEM205, TMEM256, TNFRSF12A, TNPO2, TOMM40, TOMM6,
TRABD, TRAPPC2L, TRIM16, TSPAN4, TSPO, TUBB, TUBB3, TUBB4B, TUSC2, UBA52, UBC, UBE2M, UCK2, UPF1, URB1, UTP4, VARS1, WASH3P, WDR18, WRAP73, YARS2, YIF1B, ZC3H3, ZNF335, ZNF628

Down-regulated or lower (250):
ABRACL, AC006449.1, AC006449.2, AC009065.1, AC090094.1, AC098614.2, ACBD3, ACBD5, ACLY, ACSL3, ADAM19, AK3, AKAP9, ANP32A, ANP32B, ANP32E, AP000275.65, AP3S1, ARF6, ARHGAP18, ARID4A, ARLN, ARNT, ATRX, BCAP29,
BMAL1, BNIP3L, BTG1, BTN2A1, C9orf85, CAAP1, CACNA2D1, CALD1, CALU, CAMK2N1, CCPG1, CD22, CDC37L1, CDK11A, CEP20, CFDP1, CGGBP1, CH17-258A22.4, CHD2, CHMP3, CLCN3, CLEC2B, CLIC4, CLK1, CRIPT,
CSGALNACT2, CYP1B1, DARS1, DCTN1, DCUN1D1, DDIT4, DDRGK1, DDX10, DENR, DNAAF4, DPY19L1, DUSP6, DYNC1LI2, DYNC2I1, EDEM3, EHBP1, EID1, EIF3A, EIF4HP1, ENPP1, ERLEC1, ERRFI1, ETFRF1, ETV1, FAM3C,
FAM47E-STBD1, FBXL3, FBXO11, FBXW11, FBXW2, FEZ2, FRA10AC1, FRG1, FZD6, G3BP2, GCNT2, GFPT1, GMDS, GNRHR2P1, GOLGA6L10, GOLGA6L5P, GOLIM4, GOLT1B, GTF2E1, HDHD2, HMGN3, HMGN5, HNRNPA1, HNRNPA2B1, HNRNPC,
HNRNPH3, HPF1, HSD17B4, HSP90B1, HTATSF1, IBTK, IFIT3, IFT74, IGF2BP3, IGFBP3, IK, IL18, INSIG2, IPO7, IREB2, ISY1, ITGA6, ITGB1, JAG1, JRKL, KCTD18, KIFBP, KLF10, KMT5B, KRAS,
LAMC1, LAMC2, LEO1, LMBRD1, LRRFIP1, LUC7L2, LUC7L3, MAN1A2, MAP4K4, MCL1, MCTP1, METAP2, MFAP1, MIER1, MKRN1, MMP1, MOB1B, MOCS2, MPHOSPH8, MRPL39, MT-ATP6, MT-ND3, MT-ND4L, MT-ND6, MTATP6P1,
MTERF1, MYEF2, MZT1, NAMPT, NAMPTP1, NAPG, NBPF14, NBPF9, NDFIP1, NDUFA12, NDUFAF2, NES, NET1, NOP58, NPEPPS, NR1D2, NUCB2, OR2C3, OSTM1, OTUD6B, PDCD4, PHF20L1, PI4K2B, PITPNC1, PLA2G7,
PMAIP1, POLR3GL, PPFIBP1, PPIG, PPP1CB, PRPF38B, PRSS12, PTMS, PTP4A1, RAB21, RABGGTB, RAC1, RAI14, RALGPS2, RBM25, ROCK1, RPGR, RPL26, RPS25, SCIN, SDC4, SEPTIN2, SEPTIN7, SERINC1, SET,
SLC7A11, SLK, SLU7, SMARCA1, SNF8, SNRPD1, SNRPG, SNX30, SPRED1, SPRY2, SRGN, SRSF4, SSB, ST13, STK24, STK38L, STK39, STRN3, SUMO1, SYF2, SYTL4, TCEAL4, TERF2IP, TGFBR1, TMEM14B,
TMEM50B, TMEM87B, TNKS2, TNS4, TPM2, TRAPPC6B, TRIM44, TSLIG2, TTC33, TUT7, UBE2K, UBLCP1, UBXN1, UCN2, UQCRB, USP48, UTP3, VAMP4, WBP4, WDR44, ZC3H13, ZC3H15, ZFP91-CNTF, ZMAT2, ZRANB2

Gene set: Myc-Associated Max Clock Network GSE127212 2
Study: GSE127212
